Organism: Homo sapiens
Source: Harmonizome dataset Tahoe Therapeutics Tahoe 100M Perturbation Atlas
Set type: drug perturbation
Association: gene-drug perturbation associations by differential expression of gene following drug perturbation
Measurement: gene expression by RNA-seq

Increased expression (100):
- NCOA3 (nuclear receptor coactivator 3)
- INTS6 (integrator complex subunit 6)
- CEP250 (centrosomal protein 250)
- CDK12 (cyclin dependent kinase 12)
- FBXL20 (F-box and leucine rich repeat protein 20)
- LUC7L3 (LUC7 like 3 pre-mRNA splicing factor)
- PPP6R3 (protein phosphatase 6 regulatory subunit 3)
- GRB10 (growth factor receptor bound protein 10)
- AGAP1 (ArfGAP with GTPase domain, ankyrin repeat and PH domain 1)
- MYH9 (myosin heavy chain 9)
- HNRNPA2B1 (heterogeneous nuclear ribonucleoprotein A2/B1)
- HNRNPC (heterogeneous nuclear ribonucleoprotein C)
- MCL1 (MCL1 apoptosis regulator, BCL2 family member)
- LPP (LIM domain containing preferred translocation partner in lipoma)
- DTNA (dystrobrevin alpha)
- PLSCR2 (phospholipid scramblase 2)
- ZSWIM6 (zinc finger SWIM-type containing 6)
- RABGEF1 (RAB guanine nucleotide exchange factor 1)
- PTK2 (protein tyrosine kinase 2)
- VCL (vinculin)
- LARGE1 (LARGE xylosyl- and glucuronyltransferase 1)
- FAM168A (family with sequence similarity 168 member A)
- SP100 (SP100 nuclear body protein)
- VEGFA (vascular endothelial growth factor A)
- RERE (arginine-glutamic acid dipeptide repeats)
- ITCH (itchy E3 ubiquitin protein ligase)
- VCP (valosin containing protein)
- STXBP4 (syntaxin binding protein 4)
- TRPC4AP (transient receptor potential cation channel subfamily C member 4 associated protein)
- HNRNPU (heterogeneous nuclear ribonucleoprotein U)
- TRIO (trio Rho guanine nucleotide exchange factor)
- DENND1A (DENN domain containing 1A)
- PRELID2 (PRELI domain containing 2)
- ANKRD11 (ankyrin repeat domain 11)
- KRT86 (keratin 86)
- PLEC (plectin)
- GBE1 (1,4-alpha-glucan branching enzyme 1)
- RPS6KB1 (ribosomal protein S6 kinase B1)
- CTNNA1 (catenin alpha 1)
- ARIH1 (ariadne RBR E3 ubiquitin protein ligase 1)
- SPTAN1 (spectrin alpha, non-erythrocytic 1)
- UBR5 (ubiquitin protein ligase E3 component n-recognin 5)
- IMMP2L (inner mitochondrial membrane peptidase subunit 2)
- AHCTF1 (AT-hook containing transcription factor 1)
- PTPRK (protein tyrosine phosphatase receptor type K)
- RAD51B (RAD51 paralog B)
- GOLGB1 (golgin B1)
- CBFA2T2 (CBFA2/RUNX1 partner transcriptional co-repressor 2)
- STAT1 (signal transducer and activator of transcription 1)
- DENND5A (DENN domain containing 5A)
- KRT18 (keratin 18)
- RPL37A (ribosomal protein L37a)
- RCOR1 (REST corepressor 1)
- PRRC2B (proline rich coiled-coil 2B)
- TBC1D8 (TBC1 domain family member 8)
- VMP1 (vacuole membrane protein 1)
- AEBP2 (AE binding protein 2)
- ARID4B (AT-rich interaction domain 4B)
- DYNC1H1 (dynein cytoplasmic 1 heavy chain 1)
- UNC13B (unc-13 homolog B)
- CCNY (cyclin Y)
- PTPRN2 (protein tyrosine phosphatase receptor type N2)
- CCSER1 (coiled-coil serine rich protein 1)
- PARP14 (poly(ADP-ribose) polymerase family member 14)
- ZHX2 (zinc fingers and homeoboxes 2)
- FXR1 (FMR1 autosomal homolog 1)
- YAP1 (Yes1 associated transcriptional regulator)
- ADIPOR2 (adiponectin receptor 2)
- PARD3 (par-3 family cell polarity regulator)
- ADARB1 (adenosine deaminase RNA specific B1)
- ASAP1 (ArfGAP with SH3 domain, ankyrin repeat and PH domain 1)
- EZH2 (enhancer of zeste 2 polycomb repressive complex 2 subunit)
- RTN3 (reticulon 3)
- CATSPERB (catsper channel auxiliary subunit beta)
- PDE4D (phosphodiesterase 4D)
- ABTB2 (ankyrin repeat and BTB domain containing 2)
- KMT2E (lysine methyltransferase 2E (inactive))
- TAF15 (TATA-box binding protein associated factor 15)
- NFAT5 (nuclear factor of activated T cells 5)
- CDK13 (cyclin dependent kinase 13)
- USO1 (USO1 vesicle transport factor)
- HIVEP2 (HIVEP zinc finger 2)
- EXOC4 (exocyst complex component 4)
- SEMA4A (semaphorin 4A)
- SBF2 (SET binding factor 2)
- GNB1 (G protein subunit beta 1)
- AFF1 (ALF transcription elongation factor 1)
- NEDD4L (NEDD4 like E3 ubiquitin protein ligase)
- UBAP2 (ubiquitin associated protein 2)
- FNDC3B (fibronectin type III domain containing 3B)
- GNPDA1 (glucosamine-6-phosphate deaminase 1)
- FOXO3 (forkhead box O3)
- TBL1XR1 (TBL1X/Y related 1)
- SHANK2 (SH3 and multiple ankyrin repeat domains 2)
- KMT2C (lysine methyltransferase 2C)
- TMTC2 (transmembrane O-mannosyltransferase targeting cadherins 2)
- UQCC1 (ubiquinol-cytochrome c reductase complex assembly factor 1)
- TBC1D22A (TBC1 domain family member 22A)
- MED13 (mediator complex subunit 13)
- STAU1 (staufen double-stranded RNA binding protein 1)

Decreased expression (100):
- RPL23 (ribosomal protein L23)
- GAPDH (glyceraldehyde-3-phosphate dehydrogenase)
- HSP90AA1 (heat shock protein 90 alpha family class A member 1)
- RNF19A (ring finger protein 19A, RBR E3 ubiquitin protein ligase)
- PABPC1 (poly(A) binding protein cytoplasmic 1)
- SLC38A1 (solute carrier family 38 member 1)
- YWHAB (tyrosine 3-monooxygenase/tryptophan 5-monooxygenase activation protein beta)
- CALM1 (calmodulin 1)
- ERBB2 (erb-b2 receptor tyrosine kinase 2)
- ZMYND8 (zinc finger MYND-type containing 8)
- TMSB10 (thymosin beta 10)
- RARRES1 (retinoic acid receptor responder 1)
- OSMR (oncostatin M receptor)
- MDM2 (MDM2 proto-oncogene)
- LDHA (lactate dehydrogenase A)
- RPL19 (ribosomal protein L19)
- HMGCS1 (3-hydroxy-3-methylglutaryl-CoA synthase 1)
- CCNI (cyclin I)
- NUCKS1 (nuclear casein kinase and cyclin dependent kinase substrate 1)
- ZFP36L1 (ZFP36 like 1 zinc finger CCCH-type)
- IGFBP5 (insulin like growth factor binding protein 5)
- MYL12B (myosin light chain 12B)
- TMSB4X (thymosin beta 4 X-linked)
- RPL12 (ribosomal protein L12)
- S100A9 (S100 calcium binding protein A9)
- FTH1 (ferritin heavy chain 1)
- ITGA2 (integrin subunit alpha 2)
- NCOA7 (nuclear receptor coactivator 7)
- ACTG1 (actin gamma 1)
- CEMIP (cell migration inducing hyaluronidase 1)
- SERPINB4 (serpin family B member 4)
- UGCG (UDP-glucose ceramide glucosyltransferase)
- ERO1A (endoplasmic reticulum oxidoreductase 1 alpha)
- RAB22A (RAB22A, member RAS oncogene family)
- CBX3 (chromobox 3)
- PHLDB2 (pleckstrin homology like domain family B member 2)
- TMEM123 (transmembrane protein 123)
- RPL35A (ribosomal protein L35a)
- MUC6 (mucin 6, oligomeric mucus/gel-forming (gene/pseudogene))
- RPLP0 (ribosomal protein lateral stalk subunit P0)
- NAMPT (nicotinamide phosphoribosyltransferase)
- CCND1 (cyclin D1)
- UBC (ubiquitin C)
- NTN4 (netrin 4)
- CDH15 (cadherin 15)
- DUSP4 (dual specificity phosphatase 4)
- S100A8 (S100 calcium binding protein A8)
- MT2A (metallothionein 2A)
- PPDPF (pancreatic progenitor cell differentiation and proliferation factor)
- TPT1 (tumor protein, translationally-controlled 1)
- KRT19 (keratin 19)
- PTMA (prothymosin alpha)
- ARL6IP1 (ARL6 interacting reticulophagy regulator 1)
- TMEM165 (transmembrane protein 165)
- DYNLRB1 (dynein light chain roadblock-type 1)
- PFDN4 (prefoldin subunit 4)
- TMEM45B (transmembrane protein 45B)
- S100A6 (S100 calcium binding protein A6)
- TPI1 (triosephosphate isomerase 1)
- HIF1A (hypoxia inducible factor 1 subunit alpha)
- RPS19 (ribosomal protein S19)
- DDX5 (DEAD-box helicase 5)
- KLF6 (KLF transcription factor 6)
- ABCC3 (ATP binding cassette subfamily C member 3)
- DSTN (destrin, actin depolymerizing factor)
- TMC5 (transmembrane channel like 5)
- NT5C2 (5'-nucleotidase, cytosolic II)
- PRR11 (proline rich 11)
- PSMB3 (proteasome 20S subunit beta 3)
- NIPSNAP2 (nipsnap homolog 2)
- TMBIM6 (transmembrane BAX inhibitor motif containing 6)
- SERPINB3 (serpin family B member 3)
- MYL12A (myosin light chain 12A)
- SEMA3C (semaphorin 3C)
- GATA3 (GATA binding protein 3)
- INPP4B (inositol polyphosphate-4-phosphatase type II B)
- TAX1BP1 (Tax1 binding protein 1)
- PGK1 (phosphoglycerate kinase 1)
- RAD21 (RAD21 cohesin complex component)
- MARCKS (myristoylated alanine rich protein kinase C substrate)
- CD55 (CD55 molecule (Cromer blood group))
- CLTC (clathrin heavy chain)
- GDPD1 (glycerophosphodiester phosphodiesterase domain containing 1)
- CD164 (CD164 molecule)
- PFN1 (profilin 1)
- SERINC3 (serine incorporator 3)
- ASPH (aspartate beta-hydroxylase)
- RPL30 (ribosomal protein L30)
- RAB27B (RAB27B, member RAS oncogene family)
- ARID5B (AT-rich interaction domain 5B)
- GPRC5A (G protein-coupled receptor class C group 5 member A)
- SLC7A2 (solute carrier family 7 member 2)
- PSMD3 (proteasome 26S subunit, non-ATPase 3)
- RESF1 (retroelement silencing factor 1)
- YPEL2 (yippee like 2)
- MDK (midkine)
- PERP (p53 apoptosis effector related to PMP22)
- GRB7 (growth factor receptor bound protein 7)
- LMAN1 (lectin, mannose binding 1)
- AREG (amphiregulin)

Set: Sodium Salicylate_BT-474
Sodium Salicylate perturbation in BT-474 cell line (Tahoe Therapeutics)
